# BRD-K54997624_BYL719_PC3_24_h_1.11_um

Organism: Homo sapiens
Source: Harmonizome dataset LINCS L1000 CMAP Signatures of Differentially Expressed Genes for Small Molecules
Set type: small molecule perturbation
Association: gene-small molecule associations by differential expression of gene following small molecule perturbation
Measurement: gene expression by L1000 assay

Increased expression (26):
RHOB FEZ2 VGLL1 SPTSSA NFATC3 NEDD9 SPOCK2 COMP CDKN2A TRIB2 MAGEA3 MT1H GFOD1 KRT7 EIF5A DMAC2L GAA CTSZ CD44 PTPRO TIMP3 CYP26B1 SPATA20 MT1X SRPX
ACTA2

Decreased expression (29):
- 1060P11.3
- ALDH1A1 (aldehyde dehydrogenase 1 family member A1)
- ARG1 (arginase 1)
- BLNK (B cell linker)
- C4BPA (complement component 4 binding protein alpha)
- CA2 (carbonic anhydrase 2)
- CCL20 (C-C motif chemokine ligand 20)
- CXCL14 (C-X-C motif chemokine ligand 14)
- DLX2 (distal-less homeobox 2)
- DNM1L (dynamin 1L)
- EMX2 (empty spiracles homeobox 2)
- GLUL (glutamate-ammonia ligase)
- HBB (hemoglobin subunit beta)
- IFI30 (IFI30 lysosomal thiol reductase)
- IL7R (interleukin 7 receptor)
- MNDA (myeloid cell nuclear differentiation antigen)
- NCAM1 (neural cell adhesion molecule 1)
- NPY1R (neuropeptide Y receptor Y1)
- P3H2 (prolyl 3-hydroxylase 2)
- RAB31 (RAB31, member RAS oncogene family)
- SCD5 (stearoyl-CoA desaturase 5)
- SERPINA1 (serpin family A member 1)
- TCIM (transcriptional and immune response regulator)
- TM9SF3 (transmembrane 9 superfamily member 3)
- TRD (T cell receptor delta locus)
- TRDV3 (T cell receptor delta variable 3)
- VAV3 (vav guanine nucleotide exchange factor 3)
- VNN1 (vanin 1)
- YME1L1 (YME1 like 1 ATPase)
